LJP008 A375 24H-KU-55933-10
Homo sapiens, Enrichr library LINCS L1000 Chem Pert

Set type: genes differentially expressed after treatment with a drug or compound
Resource: https://clue.io/

Up-regulated or higher (22):
ADI1, ADIRF, AMDHD2, ANPEP, BACE2, BZW2, CAPG, CCL20, CXCL1, CYP4B1, GREB1, ME2, MLPH, NEU1, NR4A3, RHOV, RRAGD, SERPINF1, SQSTM1, STEAP1, SVIL, VAT1

Down-regulated or lower (27):
- CA1 (carbonic anhydrase 1)
- CA12 (carbonic anhydrase 12)
- CA2 (carbonic anhydrase 2)
- CCL2 (C-C motif chemokine ligand 2)
- CD14 (CD14 molecule)
- CDKN1A (cyclin dependent kinase inhibitor 1A)
- COL5A2 (collagen type V alpha 2 chain)
- CSTA (cystatin A)
- EPHA3 (EPH receptor A3)
- FSCN1 (fascin actin-bundling protein 1)
- GJA1 (gap junction protein alpha 1)
- HBD (hemoglobin subunit delta)
- KCTD12 (potassium channel tetramerization domain containing 12)
- KRT14 (keratin 14)
- MARCKS (myristoylated alanine rich protein kinase C substrate)
- NELL2 (neural EGFL like 2)
- NNMT (nicotinamide N-methyltransferase)
- PF4 (platelet factor 4)
- PPBP (pro-platelet basic protein)
- PRKCH (protein kinase C eta)
- RND3 (Rho family GTPase 3)
- S100A8 (S100 calcium binding protein A8)
- SDC1 (syndecan 1)
- TNFRSF10B (TNF receptor superfamily member 10b)
- TNS3 (tensin 3)
- VCAN (versican)
- VOPP1 (VOPP1 WW domain binding protein)
